# Snord116 Brain cortices Deletion GSE43575

Organism: Mus musculus
Source: Enrichr library RNA-Seq Disease Gene and Drug Signatures from GEO
Set type: genes differentially expressed between conditions of a GEO RNA-seq study
Resource: http://www.ncbi.nlm.nih.gov/geo/

Up-regulated or higher (498):
Ptprn, Tomm70a, Dctn2, Rtn1, Ftl1, Ap1s1, Slc8a2, Avp, Zfp385a, Map1lc3a, mt-Nd4l, Cox6a1, Mea1, Dkk3, Bag6, GM15662, Paip1, B3gat3, Zbtb20, Reep5, Rpl41, Mapk8ip3, Dazap2, Gm15515, Acox1,
Usf2, Lipe, Rph3a, Rpl21, Cfl1, Stxbp1, Gatd3a, Gaa, Npy, Hgs, Prelid1, Atp5mk, Kif5a, Gpr37l1, Brk1, Pgk1, Ccl27a, Ubl5, Cox7c, Pcp4l1, Dnajb1, Syngr3, Iqsec1, Vstm2l, mt-Nd2,
Dad1, Clu, Gm8797, Ddn, Htra1, Pde1b, Habp4, Wfs1, mt-Nd6, Hras, Fis1, Slc22a17, Bcan, Ppp1ca, Kcna6, Adap1, Lrrc4b, Atp6v0c, Ckmt1, Ndn, Retreg2, Rex1bd, Atp5f1b, R3hdm4, Rps9,
Pmm1, Cox7b, Atp1b1, Cyp46a1, Gnaz, Zmat2, Uqcr11, Capns1, Uqcr10, Krtcap2, Pnkd, Scrn1, Rpl39, Rpl10a-ps1, Gpi1, Gp1bb, Tmem151a, Gapdh, Lrrc17, Uqcrc2, Rpl26, Ociad1, Ndufs7, Atp5f1e, Gm10163,
Ywhab, Rpl36, Rps24, Tuba4a, Aifm3, Gabbr2, Ndufc1, Skp1, Usp2, Nsg1, Zfp580, Mapk8ip2, Dmwd, Ubc, Vps9d1, Sncb, Lingo1, AW822252, Eid1, Pitpna, Ap1b1, Madd, Gps1, Atp6v1g2, Tceal6,
Penk, Tubb4a, Nicol1, Emc10, S100b, Rab3a, Atp6v0e2, Cbr1, Fkbp2, Caly, Ndrg2, Rpl31-ps8, Stmn4, Kcnip2, Arpp19, Polr2l, Clip3, Evl, Prkcz, Sv2a, Dusp23, Polr2f, Rpl37, Cox4i1, Arglu1,
Rpl3, Git1, Rpusd1, Cacnb1, Rps2, Sptan1, Nsmf, Faim2, Arhgdig, Rpl18a, Snx32, Pea15a, Mink1, AC245272, Rpl8, Nefm, Gtf2a1, Fam217b, Atp1a2, Ndufs3, Mtch1, Park7, Rsl24d1, Lxn, Grina,
Zfp771, Gm7536, Psmc4, Cck, Uqcc2, Sod1, Actr1a, Rasd2, Atp5f1d, Stmn1, Spock1, Thra, mt-Co3, Fdx2, Man2c1, Rps13-ps2, Atp1a1, Eno1, Nenf, Tceal3, Rpl38, Sh3glb2, Jph4, Acap3, Antkmt,
Gm10288, Sfr1, Psd, Syn2, Calm1, Fbxo44, Emc4, Trim9, Ube2m, Gm4613, Camk2b, Atcay, Aplp1, H2ac18, Stx4a, mt-Cytb, Hnrnpul2, Cdk5, Thy1, Gprasp1, Mfge8, Matk, Igsf8, Reep2, Rnf157,
Nme2, Atp9a, Gabarap, Wbp2, Eif3k, Slc30a3, Arrb1, Ppp1r1a, Fau, Dctn1, Syt11, Rps23-ps1, Cox6b1, Cpne6, Gng7, Uba52rt, Ddx24, Pkm, 5730409E04Rik, Ywhae, Ndufa2, Lynx1, Cstpp1, Ergic3, Slx1b,
Sh3bgrl3, Tubb4b, Brpf1, Lsm14b, Eef2, Appl2, Gstm1, Shisa4, Pecam1, Cst3, Zfp260, Actr1b, Cbx6, Tef, Sass6, Rpl24, Fam163b, Psap, Map1a, Chgb, Scn1b, Grik5, Gsk3a, Camkv, Ndufb2,
Vdac1, Gm8355, B4galt2, Pdlim7, Rrp1, Sparc, Ctsb, Got2, Hk1, Tom1l2, Rpsa, Dync1h1, Atp5mc1, Rpl34, Rnasek, Gtf2i, Ssbp3, Rpl4, Camta2, Tmem130, Slc25a3, Trim3, Thg1l, Rpl15, Cops9,
Sdr39u1, Chpt1, Clstn1, Neurl1a, Lars2, H2aj, Pebp1, Gm4332, Edf1, Prrt1, Rpl10-ps3, Nckipsd, Camk2a, Hpca, Gm15427, Sptbn2, Aldoa, Atp6v0a1, mt-Nd3, Mlf2, Prkar1b, Stmn3, Cpt1c, Klhdc3, Rplp2,
Sgta, Ube2ql1, Dusp26, Acbd6, Nucleolin, Fam234b, Gstp1, Ahi1, Chchd10, Rnf187, C1qb, Rpl13a, Sst, Tuba1b, Tmem132a, Rpl28-ps1, Gm11225, Adissp, Strn4, Ctxn1, Gng13, Arhgdia, Ndufa5, Camk2n1, Scg5,
Rnd2, Gm9794, Slc17a7, Epb41l1, Cplx2, Rpl37rt, Gabarapl1, Rangap1, Dynll1, Pomgnt1, Eif4a1, Elob, Ndufa13, Tecr, Atp5po, Rab6b, Syp, Ndufa10, Pink1, Mboat7, Lin7b, Gnao1, Rpl35, Praf2, Syn1,
Cox6c, Gde1, Nnat, Atp6ap1, Gpx4, Hspa12a, Ccpg1, Cep85, Camkk2, Prpf19, Ndufb4c, mt-Co1, Cnih2, Cacnb3, Pafah1b1, Coro2b, Rps12l1, Bin1, Timm13, Ptov1, Gm29216, mt-Atp8, Mgll, Ypel3, Pcsk1n,
Dnm1, Rasgef1b, Inf2, Klc1, Preb, Os9, Syt1, Psmb5, Mt1, Clcn4, Gm29013, Fkbp8, Ap2m1, Bex3, Hint1, Grin1, Hmgcs1, Sema6b, Add1, mt-Nd5, Slc1a2, Ttc9b, Rplp1, Sec61a1, Rab11fip5,
Stx1a, Map1b, Klhl31, Apbb1, Hid1, Dctn3, Uchl1, Stx1b, Syt3, Rpl37a, Rad21, Bscl2, Atp2b2, Nrgn, Aldoc, Rps8, Tcf25, Cadm3, Atp5me, Dlgap4, Kifc2, Atp5if1, Swi5, Atp5pd, Eno2,
Ncdn, Rps15, Tle5, Arf5, Dync1li2, Ube2v1, Tpi1, Prdx2, Vamp2, Slc24a2, Ap2s1, Atp5f1a, Ccl21f, Cabp1, Slc32a1, Cox8a, Hdgf, Epn1, Kif1a, Ndufa12, Comt, Bola2, Grcc10, Eef1a2, Rpl35a,
Crip2, Ptgds, Smim45, Ina, Dynll2, Gm10076, Sumo3, Elp5, mt-Co2, Uqcrc1, Gm8186, Gm12918, Sdf4, Rps21, Rpl14, Apoe, Gm15500, Rps11, Sf3b2, Gm4034, Rpl35rt, Rpl19, Stmn2

Down-regulated or lower (497):
Bltp1, 5730480H06Rik, Maip1, 9930111J21Rik2, A330044P14RIK, Abat, Abl2, Abr, AC132444, AC182748, Acad9, Acadsb, Acd, Acer3, Acss3, Actb, Actg1, Actr3, Adam12, Adipor1, Adprh, Akap11, Anapc11, Anks1b, Ap1s3,
Apc, App, Arf3, Arhgap32, Arhgef7, Arl6ip1, Armcx2, Atp2a2, Atp2c1, Atp5pb, Atxn10, Auh, Auts2, B230219D22Rik, Baiap2, BC005537, Bcas2, Bex1, Bex2, Bicd1, Brca2, Bzw1, C1d, C920009B18Rik, Cab39,
Cacna2d1, Cacnb4, Cadps, Calb2, Calm2, Cap1, Caps2, Capza2, Cbl, Gm57858, Ccng1, Cd47, Cd81, Cd84, Cdc42se1, Cdk5r1, Cdkl5, Celf3, Cenpc1, Cep20, Ces2b, Chn1, Clasp1, Cldn11, Cldn34c1,
Cltc, Cmah, Cnbp, Cnksr2, Cnot7, Cntn1, Cntnap1, Cog6, Copa, Cox5a, Coxfa4, Cpa6, Cpe, Cpeb2, Cpne8, Crk, Ctcf, Cttn, Cul4a, Cxcr2, Cyb5r4, Nopchap1, Macir, Dclk1, Ddah1,
Ddx23, Ddx5, Diras2, Dlg4, Dnajc8, Dner, Dnm1l, Dpp10, Dtnb, Dync1li1, Dynlrb1, Dynlt1c, E030030I06Rik, Echs1, Eef1a1, Egr1, Eif1ax, Eif2ak2, Eif2s3x, Elavl2, Elmod1, Erdr1x, Ezr, Fam107a, Fam168a,
Fam168b, Fam219a, Fam8a1, Fbxl16, Fgd4, Fkbp1a, Fmnl1, Fth1, G3bp2, G430049J08Rik, Gad1, Gad2, Gbp5, Gdi2, Ghitm, Gin1, Glrb, Glrx2, Glul, GM10025, GM10040, GM10717, GM10718, GM10719, GM10720,
GM10721, GM10722, GM10800, GM10801, GM11168, Gm11960, Gm13722, Gm14296, Gm14735, Gm17131, Gm17132, GM17555, GM17615, Gm2011, Mtrnr2l7, Gm21244, GM21738, GM21750, GM21833, GM21897, GM21962, Gm3052, Gm37102, Gm37515, Gm37601,
Gm42669, Gm42718, Gm42785, Gm42857, Gm42927, Gm43498, Gm43540, GM43796, Gm43960, Gm44578, Gm44715, Gm44984, Gm45038, Gm5316, Gm6211, Gm6480, Gm8113, GM9864, Gnas, Gnb1, Gnb2, Gng3, Got1, Gpm6a, Gpm6b,
Gria2, Gria3, Grin2b, Grk1, Grk4, Gucd1, H2bc4, H3f3a, Hacd1, Haus8, Hba-a2, Hbb-bs, Hbb-bt, Hddc3, Herc2, Hexd, Hipk3, Hivep1, Hnrnpa2b1, Hnrnpc, Hnrnpf, Hnrnph2, Hnrnpk, Hnrnpl, Hs6st2,
Hsd3b2, Hsp90ab1, Hsp90b1, Hspa5, Hspa8, Hspa9, Id2, Ier5, Ift80, Iqsec3, Itga4, Itpr1, Jund, Kalrn, Kctd13, Kdm5d, Klhdc2, Klhl2, Krit1, Lamp2, Lcp1, Lpl, Lsamp, Ltbp1, Maged1,
Magi2, Map2, Map4, Mapk1, Mbp, Mdh1, Mef2a, Mff, Mical2, Micos10, Micu3, Mid1, Miga1, Mlc1, Mmp12, Mobp, Morf4l2, Mpc1, Mprip, Mrgprc2-ps, Mrpl48, mt-Atp6, mt-Nd4, Mterf3, Myl12b,
Myl6, Myt1l, Nckap1, Ndnf, Ndrg4, Ndufa8, Ndufb4, Nme7, Noct, Nom1, Nptn, Nptx1, Nptx2, Nptxr, Nrxn1, Nrxn2, Nrxn3, Ntrk2, Nucks1, Oaz1, Or2y7, Or51ab3, Osbpl8, Pacsin1, Paip2,
Pam, Paqr3, Pbx1, Pcbp2, Pdhb, Pdp1, Pgam1, Phf14, Phyhipl, Pi15, Pign, Pikfyve, Pisd-ps2, Pja2, Pkib, Pld1, Plk2, Pnpla8, Polr2c, Pot1b, Pp2d1, Ppia, Ppp1cb, Ppp1r16b, Ppp1r2,
Ppp1r9b, Ppp2r5a, Prdm11, Prdx1, Prex2, Prkcb, Prl8a1, Prnp, Psg16, Psma2, Psmc2, Psmd2, Ptma, Ptprj, Ptprs, Purb, Qki, Rab11a, Rab3gap1, Rab5c, Rab6a, Rabgap1l, Rad9a, Rapgef4, Raph1,
Rasgrp1, Rassf2, Rbfox2, Rbfox3, Rbx1, Reg2, Rere, Rfk, Rimbp2, Rnf11, Rnf126, Rnf13, Rnf44, RP23-417L14, Rpl10, Rpl10a, Rpl13, Rpl22, Rpl23, Rpl28, Rpl32, Rpl5, Rpl7, Rpl9, Rrm1,
Rtn3, S100a8, Saraf, Sbno1, Scamp1, Scd2, Scoc, Selenok, Selenot, Selenow, Senp7, Serinc1, Sez6, Sf3b1, Sfi1, Sgip1, Sh3gl2, Sik2, Sik3, Sin3b, Ski, Skil, Skint8, Slc25a22, Slc25a4,
Slc25a5, Slc38a6, Slc6a11, Slc7a11, Slfn9, Slitrk3, Smap1, Smarcd1, Smchd1, Snap25, Snap91, Snca, Snrpd1, Snrpg, Snx10, Snx12, Snx3, Sod2, Sorl1, Sparcl1, Sphkap, Spin1, Spock2, Spock3, Spred2,
Srp9, Srpk2, Srsf3, Srsf6, Ssbp2, Styk1, Sv2b, Swt1, Sympk, Syne1, Synj1, Tgoln1, Them6, Timp2, Tm9sf3, Tmcc1, Tmed7, Tmeff2, Tmem72, Tmsb10, Tmsb4x, Tppp, Tpt1, Traf5, Trappc2,
Tsnax, Tspan7, Tspyl4, Ttbk2, Ttc3, Ttyh3, Tubb5, Tulp4, Tyms, Uba3, Uba52, Ubb, Ube2b, Ube2d3, Ube2e1, Ube2e3, Ubtf, Ubxn8, Vapa, Vmn1r58, Vmp1, Vps35, Vps50, Vsnl1, Wars1,
Wasf1, Wdfy3, Wdr31, Wdr47, Xpo7, Ywhah, Ywhaq, Ywhaz, Zbtb18, Zc3h15, Zdhhc21, Zfand5, Zfand6, Zfp101, Zfp277, Zfp365, Zfp488, Zfp65, Zfp706, Zfp773, Zfp964, Zfp697

Study: GSE43575
